Set: OXSR1
Organism: Homo sapiens
Source: Harmonizome dataset LINCS L1000 CMAP CRISPR Knockout Consensus Signatures
Set type: gene perturbation
Association: gene-gene associations by differential expression of gene A following perturbation of gene B
Measurement: gene expression by L1000 assay
oxidative stress responsive 1. The product of this gene belongs to the Ser/Thr protein kinase family of proteins. It regulates downstream kinases in response to environmental stress, and may play a role in regulating the actin cytoskeleton. [provided by RefSeq, Jul 2008] (NCBI Entrez Gene Database, 9943)
Link: https://ncbi.nlm.nih.gov/gene/9943

Increased expression (242):
SERPINF1, RPS4Y1, MGP, LTF, RARRES1, BGN, KRT19, PCNA, TBX2, POSTN, ASPN, IFITM1, TIMP3, GAS1, NR2F1, ACTA2, SLC26A2, AEBP1, COL10A1, CEL, TAGLN, THBS2, MOXD1, SIRT3, MYH10,
CDC20, POLE2, GLUL, MUC16, SFRP4, CYP1B1, CDCA4, CSRP3, A2M, SPON1, SPARC, XIC, ANP32E, COG2, CD48, BIRC5, THYN1, HMGB2, SLPI, HMGB3, RGS10, COMP, FERMT1, IFITM2, PDLIM3,
HMGB1, CCNA2, DDHD2, CCDC85B, SIVA1, SCGB1A1, MREG, CPVL, ADH1B, MXRA5, SERPINA3, KIF15, CHI3L1, STEAP1, LYPLA1, MUC5B, MSLN, DNAJC15, ALG5, CCN2, SDHD, IGFBP2, TSEN2, MEIS1, S100A7,
CXCL14, TMT1A, GNAS, COL6A3, ITM2A, GPHN, TMC5, SULF1, RAB25, ELN, NPY, COL11A1, DOK5, CLDN10, AZIN1, KDM5D, NUDT11, SFTPC, SKP2, CCL18, SPARCL1, CILP, NUSAP1, UFM1, EPCAM,
COG7, MIS18A, HS3ST2, INHBA, ADK, NUDT21, CLIC5, MAPT, SCNN1A, DPYD, IDH2, GINS2, TFDP1, PADI2, CHPT1, CD3D, DLGAP5, UNG, CLEC11A, ST6GAL1, S100A2, SPA17, FABP7, DNAJC9, ARHGDIB,
EXPH5, PTGIS, CD2, GGH, THBS1, GTPBP8, ALDH1A3, NBL1, CDH11, SGPP1, RFC3, SFTPD, SPOCK2, ID3, CEMIP, RGS5, F2R, LCN2, TLK1, C7, RPIA, ALDH5A1, RDX, CFAP298, ZW10,
SASH3, NEK2, CD52, MCM4, ESD, GUCY1A1, DBF4, MMP9, HS2ST1, AK4, HOPX, FGFR3, OGFOD1, PRRX1, NR2F2, RNF141, ITGB3BP, LTA4H, PLPBP, PTPN13, DMTF1, CTDSPL, S100A8, IFITM3, MRPS16,
SLC5A6, AQP4, BARD1, BPIFA1, TEX30, RBBP8, ARID4A, CHODL, ELK3, VWA8, RAD21, BUD23, PBX3, GALNT6, CD300A, SPCS3, MSMB, ITGBL1, LCP1, NUP37, COL5A1, HOXA5, PCDH9, PCOLCE, SUMO3,
FASN, TPM4, N4BP2L2, SPRY1, PURA, PER2, CUTC, CYP27A1, MZB1, PLN, KIF20A, MSX1, LRRC15, NINJ2, MCM6, ACYP1, CENPU, RBM3, CHEK1, NIPSNAP2, LTBP2, RANBP9, AASDHPPT, EXOSC8, IQGAP2,
PCK1, ANOS1, PRKD3, MYH11, SFTPA2, HEATR1, RPL14, DCN, CALML5, IPO5, SCRG1, GSTO1, THAP12, ELF3, ADORA2B, ISOC1, ITM2C

Decreased expression (245):
HSPB8, PRAME, TFPI2, CHAC1, HSPA1A, SLC38A1, SERPINB2, OXSR1, DNAJA3, BEX1, CDKN1A, DCLK1, SMAD3, NAV2, STC1, CRYAB, KANK1, QSOX1, SULT1C2, GRN, AKR1B10, TUBB2B, EPB41L3, ELANE, GADD45A,
MTCL1, SLC25A13, CTSA, P3H2, BASP1, HMOX1, TUFT1, QPCT, CXCL11, CD40, ACKR3, MGLL, RTN2, ADAMTS1, GNG11, GATM, TENT5A, BEX3, BIRC3, CCN3, ARNT2, CITED2, TNFRSF10B, COL4A5, SLC39A14,
TAC1, TOX3, PFKFB3, SPATA20, TIPARP, EEF1A2, LYST, MVP, BAMBI, SLC2A5, HSPB1, PRTN3, UCHL1, TPP1, GJA1, MATN2, FAM13B, LGALS3BP, PFKP, GBA1LP, IFI27, RRAGC, WARS1, EGR1, FGF13,
STC2, STX4, MLLT11, SELE, C2CD5, PROCR, NTRK2, SCGB2A2, BTG1, VLDLR, DDX3X, MID1IP1, KAT2B, PLA1A, RGS13, EDNRB, ANK2, CCNG2, TUBB2A, KRT14, PLEKHM1, HOXB7, INHBE, FKBP4, SEMA6A,
MFSD1, SEPHS2, FADS3, AZGP1, CARD10, CXCL1, MSRB1, NDRG1, ACADVL, BMP2, CXCL5, CTSG, DUSP5, TBX3, PDGFD, ADAMTS5, ATP6AP1, FOSL2, AZU1, MAF, SLC3A1, CTSL, CDIPT, DEFB4A, AIM2,
CLTB, DNAJB6, TFF1, ABLIM1, KLF4, SOX9, IRF8, AMOTL2, SLC2A6, IDO1, LRP4, SEZ6L2, UCP2, P4HA2, SQSTM1, VNN1, SPRR2B, NIT1, TFF3, TRIB3, SLC75A1, MS4A3, TGFBI, ARHGEF2, JCHAIN,
HSPA6, TUBA4A, MT1M, MITF, PDGFC, TM4SF1, RAB29, KRT81, FAM13A, IL1R2, PLOD2, CA2, ELF4, VEGFC, UBR4, SLC18A1, MIR22HG, GTPBP2, ZEB2, SFRP1, PACSIN2, ITGAM, HK2, GDF15, TBC1D9,
MAP4K4, PXDC1, CEACAM1, CRCT1, CLU, SLC6A8, GLRX, SERPINI1, FGFR1, PIK3CD, PDZRN3, KIAA0930, IL6, ITIH5, CSRP1, LARP6, SWAP70, PLAAT3, BRD4, ARF3, RIT1, GRIA2, RNASE2, DDIT3, PHLPP1,
SIRPA, ARID4B, MET, FAM50A, INPP1, CPB1, COXFA4L2, UPP1, SLC4A2, NEFH, ACTC1, GNS, ST13, IFIT1, MXI1, CST3, RAB9A, MT1F, SLC30A1, HGD, MMP3, HHEX, HOXB6, TMEM45A, KCNJ16,
IGF2R, TNFRSF21, PPARG, MGRN1, SLCO4C1, UVRAG, PITX3, MT1G, SGK1, STMN2, APOLD1, ITGA3, MYRF, LGALS4, ABCC1, ANGPTL4, REG1A, TRIO, MAP3K8, ARMCX2
